Set: BRD-K50168500_canertinib_BT20_24_h_1.11_um
Species: Homo sapiens
Database: Harmonizome dataset LINCS L1000 CMAP Signatures of Differentially Expressed Genes for Small Molecules
Set type: small molecule perturbation
Association: gene-small molecule associations by differential expression of gene following small molecule perturbation
Measurement: gene expression by L1000 assay

Increased expression (87):
- CEBPA (CCAAT enhancer binding protein alpha)
- CEACAM6 (CEA cell adhesion molecule 6)
- BEX1 (brain expressed X-linked 1)
- AKR1C3 (aldo-keto reductase family 1 member C3)
- SLC7A11 (solute carrier family 7 member 11)
- AKAP7 (A-kinase anchoring protein 7)
- RGS5 (regulator of G protein signaling 5)
- BBLN (bublin coiled coil protein)
- BCL6 (BCL6 transcription repressor)
- SCNN1A (sodium channel epithelial 1 subunit alpha)
- DACH1 (dachshund family transcription factor 1)
- PTN (pleiotrophin)
- RARRES1 (retinoic acid receptor responder 1)
- PLCB1 (phospholipase C beta 1)
- AZU1 (azurocidin 1)
- PDZK1IP1 (PDZK1 interacting protein 1)
- DEFB1 (defensin beta 1)
- CES1 (carboxylesterase 1)
- PLEKHB1 (pleckstrin homology domain containing B1)
- CBR3 (carbonyl reductase 3)
- GABARAPL1 (GABA type A receptor associated protein like 1)
- GLUL (glutamate-ammonia ligase)
- NQO1 (NAD(P)H quinone dehydrogenase 1)
- ADO (2-aminoethanethiol dioxygenase)
- SCRG1 (stimulator of chondrogenesis 1)
- RAB31 (RAB31, member RAS oncogene family)
- LCN2 (lipocalin 2)
- GSTA4 (glutathione S-transferase alpha 4)
- PDZD2 (PDZ domain containing 2)
- KRT4 (keratin 4)
- AKR1C1 (aldo-keto reductase family 1 member C1)
- GOLGA8H (golgin A8 family member H)
- S100A9 (S100 calcium binding protein A9)
- SEL1L3 (SEL1L family member 3)
- MAOA (monoamine oxidase A)
- MUC1 (mucin 1, cell surface associated)
- CHI3L1 (chitinase 3 like 1)
- TMT1A (thiol methyltransferase 1A)
- CYP4B1 (cytochrome P450 family 4 subfamily B member 1)
- EPHX1 (epoxide hydrolase 1)
- FGFR3 (fibroblast growth factor receptor 3)
- TRPS1 (transcriptional repressor GATA binding 1)
- FRY (FRY microtubule binding protein)
- TST (thiosulfate sulfurtransferase)
- SPRR3 (small proline rich protein 3)
- APOLD1 (apolipoprotein L domain containing 1)
- SCPEP1 (serine carboxypeptidase 1)
- CSTA (cystatin A)
- UCHL1 (ubiquitin C-terminal hydrolase L1)
- SCAND1 (SCAN domain containing 1)
- VCAN (versican)
- ENPP4 (ectonucleotide pyrophosphatase/phosphodiesterase 4)
- 1060P11.3
- ADD3 (adducin 3)
- CLEC11A (C-type lectin domain containing 11A)
- S100A8 (S100 calcium binding protein A8)
- S100P (S100 calcium binding protein P)
- ZNF189 (zinc finger protein 189)
- XYLT1 (xylosyltransferase 1)
- BHLHE41 (basic helix-loop-helix family member e41)
- NIBAN1 (niban apoptosis regulator 1)
- TSC22D3 (TSC22 domain family member 3)
- RASSF2 (Ras association domain family member 2)
- C3 (complement C3)
- AKR1C2 (aldo-keto reductase family 1 member C2)
- CEBPD (CCAAT enhancer binding protein delta)
- HTRA1 (HtrA serine peptidase 1)
- SORL1 (sortilin related receptor 1)
- MDK (midkine)
- RHOBTB1 (Rho related BTB domain containing 1)
- NR1H2 (nuclear receptor subfamily 1 group H member 2)
- VAV3 (vav guanine nucleotide exchange factor 3)
- PRKAR2B (protein kinase cAMP-dependent type II regulatory subunit beta)
- TF (transferrin)
- SELENOP (selenoprotein P)
- CFD (complement factor D)
- MXRA5 (matrix remodeling associated 5)
- HOPX (HOP homeobox)
- ABHD4 (abhydrolase domain containing 4, N-acyl phospholipase B)
- GPX2 (glutathione peroxidase 2)
- PRKD1 (protein kinase D1)
- VSNL1 (visinin like 1)
- IDH2 (isocitrate dehydrogenase (NADP(+)) 2)
- ZNF83 (zinc finger protein 83)
- RPS4Y1 (ribosomal protein S4 Y-linked 1)
- PGD (phosphogluconate dehydrogenase)
- SQSTM1 (sequestosome 1)

Decreased expression (52):
EVL, SPTBN1, EIF5A, GADD45A, COL4A2, SDC2, MYOF, AKAP12, CAV1, DUSP5, TLCD3A, TNFRSF12A, POLG2, AXL, TUBB6, TFF3, MT1G, FOSL1, CNN3, DPYSL2, UBE3C, CAVIN1, ARHGAP29, FHL2, CCND1,
ITGA6, L1CAM, IER3, TSPAN6, CDK4, GPRC5A, CLTB, YWHAE, PSPH, CD44, FOLR1, DUSP4, GNG11, BACE2, DCLK1, CAV2, TPM1, CTNNAL1, CCN1, NOLC1, ODC1, BEX3, EGFR, TGFBI, ITGB5,
PAICS, ADM
